CPC016 A549 24H-gw 843682x-10.0
Homo sapiens, Enrichr library LINCS L1000 Chem Pert

Set type: genes differentially expressed after treatment with a drug or compound
Resource: https://clue.io/

Up-regulated or higher (44):
- APBB2 (amyloid beta precursor protein binding family B member 2)
- ARHGAP4 (Rho GTPase activating protein 4)
- ARID4A (AT-rich interaction domain 4A)
- ARL6IP4 (ARF like GTPase 6 interacting protein 4)
- ATF7IP (activating transcription factor 7 interacting protein)
- ATRX (ATRX chromatin remodeler)
- BAIAP2 (BAR/IMD domain containing adaptor protein 2)
- BLNK (B cell linker)
- BLOC1S1 (biogenesis of lysosomal organelles complex 1 subunit 1)
- BMP3 (bone morphogenetic protein 3)
- BPESC1 (blepharophimosis, epicanthus inversus and ptosis candidate 1)
- CDK16 (cyclin dependent kinase 16)
- CEP104 (centrosomal protein 104)
- EHD1 (EH domain containing 1)
- EHMT1 (euchromatic histone lysine methyltransferase 1)
- ERG (ETS transcription factor ERG)
- GULP1 (GULP PTB domain containing engulfment adaptor 1)
- KIF5B (kinesin family member 5B)
- KRT4 (keratin 4)
- LCK (LCK proto-oncogene, Src family tyrosine kinase)
- LOC100499177
- NR0B1 (nuclear receptor subfamily 0 group B member 1)
- NRF1 (nuclear respiratory factor 1)
- POLR1HASP (POLR1H antisense, pseudogene)
- PTH (parathyroid hormone)
- RAB11FIP2 (RAB11 family interacting protein 2)
- TNPO2 (transportin 2)
- ZNF287 (zinc finger protein 287)
- ZNF783 (zinc finger protein 783)
- ZNF79 (zinc finger protein 79)
- ZNF839 (zinc finger protein 839)
- ZNF84 (zinc finger protein 84)
- ZNF93 (zinc finger protein 93)
- ZNHIT1 (zinc finger HIT-type containing 1)
- ZNHIT2 (zinc finger HIT-type containing 2)
- ZNHIT6 (zinc finger HIT-type containing 6)
- ZNRF4 (zinc and ring finger 4)
- ZP2 (zona pellucida glycoprotein 2)
- ZPBP (zona pellucida binding protein)
- ZRSR2 (zinc finger CCCH-type, RNA binding motif and serine/arginine rich 2)
- ZSCAN12 (zinc finger and SCAN domain containing 12)
- ZSCAN16 (zinc finger and SCAN domain containing 16)
- ZYX (zyxin)
- ZZEF1 (zinc finger ZZ-type and EF-hand domain containing 1)

Down-regulated or lower (40):
FAM193B ALDH4A1 CUL9 HLA-DRA ARSD ANKRD12 BNC2 GRIN1 TRAM2 TSKU FERMT2 ALOX5AP LSR CLN3 CYP1A2 TMEM109 GP1BA EP300 CD81 CDC14B DLEC1 DUSP3 MAPKAPK5 BTD NOP56
GRK6 CD58 ENPP1 AK2 PIN1 COPS8 CASKIN2 CTNNA1 CDC16 ABCG1 NRXN2 ETF1 COPS7B AMD1 IER3IP1
